Organism: Homo sapiens
Source: Harmonizome dataset Carcinogenome Chemical Perturbation Carcinogenicity Signatures
Set type: small molecule perturbation
Association: gene-small molecule perturbation associations by differential expression of gene following small molecule perturbation
Measurement: gene expression by L1000 assay

Increased expression (806):
ABHD4, BLCAP, INPP1, TIMP2, P4HA2, CCDC92, ZW10, DDB2, CEBPZ, MVP, IGFBP3, POLD4, MICALL1, H2BC21, CPSF4, LRP10, H2BC12, VPS28, CCL2, DFFA, INTS3, GNAI1, DNAJB2, TERF2IP, NOTCH1,
CLPX, EGR1, ABCB6, CTSL, PPARG, RBM15B, MRC1, GPC1, ATP6V0B, PRKCQ, ADGRG1, DUSP14, LCN2, RALB, TUBB6, TRIB1, MCOLN1, IER3, IL4R, PRKCD, MINDY1, SESN1, TNIP1, NIT1, MAP7D1,
KLHL21, CHIC2, STXBP2, HSPB1, ZNF79, STX4, PSMB8, NOL3, ABCG1, LRPAP1, DUSP6, KIFBP, GADD45A, LAMB3, GRN, FOSL1, CTSD, BECN1, PLA2G15, HSPA1A, RPS6KA1, SNX7, SLC4A1AP, FOXO4, KDM5A,
EDN1, PNKP, YPEL5, TEX10, ASCC3, LOXL1, PIGT, P4HTM, H2AC6, ORMDL2, HSPBAP1, IFNAR1, TOMM34, RAB21, DHRS7, UBE2L6, LSR, ATP1B1, SMAD3, SCPEP1, IKZF1, SDC4, ERCC5, FOXJ3, PNRC1,
ABCF3, FBXL12, IL17RA, PIK3IP1, UBE2Q1, BACE2, ADGRE5, UBE2H, TREM2, SHC1, XPC, TWF2, ZFP36, GALE, PHLDA3, TOR1A, COL7A1, TP53I3, CYCS, RASAL2, GHR, SNIP1, RIOK3, COL17A1, CXCR4,
GABRE, ATP11B, PTPRR, PTPN6, APPL2, CRBN, GPR87, MAN2B1, FAM32A, NSUN3, MS4A4A, FSTL3, TOE1, MNT, SGCB, TESK1, PINK1, CNPY3, RSF1, CAVIN1, SIN3B, ZNF226, SLC29A3, MOK, MOSPD1,
FPGS, LAP3, MRPL33, SKIC2, ARAP3, NECAP2, RNF25, RIPK1, ANKRA2, KDM3A, ITFG1, SERINC1, BTG1, TMEM184C, ITGAV, IL18, ACYP2, KHDC4, MEST, NCF2, SPSB1, MTCH1, BBC3, TIGAR, CXCL2,
MAP4K3, H2AC19, RFX5, ADO, EPAS1, SYNPO, INPP5K, EFNB1, JUP, CPTP, S100A13, GABARAPL1, HCFC2, MAP7, WDR26, AKAP8L, WDR44, SLC10A3, LAMA5, THSD1, PMAIP1, UFM1, H1-2, MAN2C1, MMRN2,
RALGDS, HDAC7, RELB, CSF1R, TRIM8, EPHA2, APH1B, SUPT7L, PIK3CA, ROBO3, CSNK1E, TNFSF9, HSD17B14, SHARPIN, MAF, CGRRF1, FUT1, ROM1, GPBP1L1, CIAO3, CRIPT, ID2, FRS2, EMC7, OSER1,
BAD, CLK3, TRIM38, VPS11, YIPF3, CAB39, PARP12, CTNNAL1, CTTN, NOTCH4, CDKL3, SLCO3A1, RGPD1, AP5Z1, ZMPSTE24, BMP1, DDR1, RBKS, FASTKD5, CFLAR, TMEM59, KDR, PHF1, SCRN3, STN1,
PER3, SLAMF8, SQSTM1, ARL4C, PEX12, THAP10, BTG2, HECTD3, SNAI2, H2AC25, STAT1, CARD10, HPSE, CDA, SREBF1, GLRX, EGFR, ANXA8L1, ACOT9, SQOR, FAM50A, FILIP1L, WLS, RIC8A, ASTE1,
ABLIM3, CHN1, CAVIN3, SOCS2, FOXD1, ACTR8, EGLN3, PPP1R13L, AOX1, TBC1D15, DYNC1I2, GTPBP8, ZNF212, VAMP8, TSPAN12, PLEC, ITGAM, OCRL, TMBIM1, CHMP5, FIS1, ZNF557, FEZ2, RRAS, PIP5K1A,
FBXO28, WDR73, DYRK3, ATG9A, CCNJL, ADAMTSL2, PLK3, UBAP1, NDUFB7, ZKSCAN4, CNPY4, BBS4, EPHB2, TNFSF10, MDM2, ZNF394, HLA-E, EFNA1, TP53BP2, HEBP1, F8, YIPF4, CCDC71, ADGRD2, PECAM1,
ATG2A, SPSB3, CCNT1, SAMD9, TGFB1I1, CPT2, DNM2, IPO13, DOK7, CEACAM6, CYP4B1, CCNL2, RNF139, ITGA6, CST3, ATP6AP1, IL10RA, PTPRE, PRKAB1, ARAP1, PEX14, RCOR3, AAMDC, METTL22, NDRG1,
ULK1, TBC1D8, KANK3, SNX13, RNF111, ZBTB43, BCL10, AIRIM, CNIH4, ATF6, ARHGAP25, CPM, EIF4G3, PI4K2A, EXOC1, RUSC2, LOC124900275, PLEK2, LACTB2, NUDT9, NFKBIL1, HINFP, RPRM, BCKDHA, BHLHE41,
GAK, IFNGR1, E4F1, ELAVL3, TPD52L2, NAA60, GSDME, TSTD2, COL4A6, MAOA, LIN37, RND3, TUBG2, AKIP1, ATF3, ZBED5, SYF2, SUPT5H, BBS10, CLTB, PSKH1, HEATR6, DCAF6, CD9, POMGNT1,
RIN2, TM9SF2, CDKN2AIP, MAP2K1, DGKA, GNG12, USP3, ZNF646, CUL7, PTPN1, BAG6, SPI1, TLR3, UBE2A, EPN2, MAD2L1BP, RGL2, ALOX15B, TXNL4B, SEMA3F, TRIM22, SERINC3, ROGDI, ELL2, LAMC2,
PPM1D, TRAFD1, ITCH, PLCH2, MACO1, ZKSCAN2, C1QA, SP100, PPIE, OPTN, CD55, SMIM29, RASGRP3, VPS37C, SART1, CBR1, C6orf89, MAPKBP1, MYLK, IZUMO4, TSG101, DUSP11, EMCN, ERCC3, BAX,
MBD1, MIDEAS, MMP1, WAC, CDK9, CDC42EP3, THUMPD2, NKRF, FOSL2, ZC3H12A, SPATA20, ARAP2, TIE1, FLRT3, CASC3, DNAJB4, HSD17B3, ACTL8, CCL5, INPP5D, ZBTB48, APOL2, MMP9, CDIP1, HLX,
DNASE1L1, EIF2B2, BABAM2, CYP11B2, ADRB2, PEX11A, CYTH2, MTMR14, CIC, SFRP5, OPLAH, HTATIP2, UBFD1, LCP2, SMURF1, ZNF195, BTN2A1, CSAD, PRSS21, LYRM2, CHIT1, SFTPB, RNF103, MGRN1, MOCS3,
RNF44, EOLA1, CEL, DAB2, ADGRF5, PSMD7, EHD2, RHOF, LOC124904942, ZER1, ANKZF1, EPS8L2, NBR1, CAV2, CIRSR, MAFF, TNFRSF6B, ZNF629, MYH9, PPL, MTM1, ABCC10, PIEZO2, GAS6, VAMP7,
ORAI3, WBP4, MYLIP, TMEM127, ZNHIT2, TUBA4A, CDX2, QRICH1, EMC3, WHR1, PER1, ZNF180, FAM246A, SUGP1, DKKL1, HPS5, POLR2B, TMEM115, PSMD2, MSLN, PIGG, ZNF224, IDUA, FDXR, SLC7A7,
ZBTB38, PPCS, PARP6, HSD3B2, SYNRG, TARS2, CD93, ZNF7, DHX58, NPR1, PAGE1, ARID5A, PTPRF, EAPP, TRIM13, TRAPPC14, KCTD17, MAPKAPK2, IRF9, CAMK1D, PRSS23, CRELD1, RB1CC1, PDLIM1, PHF21A,
KIFC3, SLC12A6, LOC114841035, ADAM17, TYROBP, ARIH1, GIGYF2, CCL3L3, NRP1, PAFAH2, MAU2, ACOT8, F13A1, KLHL20, CERS6, GPN2, SLC67A1, IQSEC3, PANK4, TOR4A, TSPAN3, ALAS1, HADHB, MYL5, ZNG1A,
TTC23, UBR2, RHOG, LAMTOR2, RALGAPB, LTC4S, PRKRIP1, CUL4B, YJU2B, CDKN2A, SARAF, FZD6, IP6K1, CYFIP1, GIPC1, CCDC51, ACP2, GRWD1, ERMAP, RTF2, MMP28, CAMTA2, SAA2, BRD2, MSTO1,
PPP1R12A, PLPP1, CDCP1, CHKB, KAT6B, PMS2, WDR37, GJA1, TUT7, RBFOX2, RAP1B, AP1G1, RNF220, SENP2, PTPN4, UBXN4, TNS2, KLHL24, SLC2A6, HMGCL, TRNAU1AP, ST18, THSD7A, TNFAIP8, MED18,
GPR153, CUX2, FABP4, TRIM21, ATG13, TRIM68, CSNK1G1, SETD1A, APOBEC3G, FERRY3, EED, SMIM10L1, CCDC90B, PCDH12, DHRS3, TEX11, SNAP29, SPATA7, IKBKG, CALCOCO1, ZNF205, SLC2A5, EGF, BPNT2, ANGPT2,
VAV1, LTBR, TNFSF14, HPCAL1, GZMK, MTX2, SCAND1, POLR3C, SP140L, ZNF227, AMDHD2, CLEC16A, MMP2, SRP14, SLC3A1, NRBF2, TACR2, OFD1, PROCR, ALDH1A3, SEMA6C, OSBPL2, SRSF4, GUK1, ARHGEF18,
CCND2, TRIT1, AMACR, ICAM5, TRIP12, GBE1, FCER1G, VPS37B, AKAP8, CSNK1G3, SLC8B1, TAX1BP3, TMPRSS2, OSGIN1, TCF15, PRPF3, YY1AP1, CASD1, EXOSC10, HSPA4L, OTULINL, CLSTN3, ISCU, TRPC4AP, ARHGEF2,
RNASE7, ATP6V1E1, TAX1BP1, TBC1D17, C1QB, YAF2, UBXN7, UPF3B, ZNF45, EIF4A2, HOXB13, TSC2, ARL15, TES, AOPEP, VPS9D1, TRIAP1, FABP2, CLCA2, GPSM3, SLFN12, PEX19, ADIRF, SIRT2, ANKRD55,
SLC19A3, GFOD1, RRAGC, SLC75A1, MMAB, FMNL3, IQCC, ACP3, STK10, PPP3CC, PPME1, CGB8, ABCA1, WASHC5, PBXIP1, CLIC2, S100A11, WIZ, PRKAA1, CIB1, DKK3, SCAF8, DOHH, HAUS2, SLC1A3,
AGAP4, LUC7L, MICALL2, TRIM23, ZNF223, DUX4, TEX14, NPTX2, PXDC1, PMP22, IRS2, ARHGEF28, FLRT2, ANXA5, JUN, PARP8, CSF2, CAMSAP2, CNPY3-GNMT, FLNB, ZFTRAF1, CHAC1, INTS11, DEGS1, CST7,
OSBPL3, EIF1B, ELF4, FLT1, HSPG2, MXD4

Decreased expression (681):
PSMG1, ETFB, CDC20, PLK1, RPIA, PYCR1, MELK, LBR, MYC, UBE2C, PSRC1, POLE2, SUV39H1, CCNB1, MYBL2, STMN1, CCNA2, TCTN1, SLC7A5, PLEKHJ1, NUP85, BLMH, EIF4EBP1, PGM1, TOP2A,
TCERG1, PCK2, FGFR4, HAT1, HMGA2, PCBD1, BIRC5, CCNB2, KIF14, NT5DC2, USP6NL, ZNF586, AURKB, CHEK1, G3BP1, ENOPH1, TM9SF3, TMEM97, KIF4A, SLC5A6, ISOC1, HMGCS1, RFC2, HMGCR, DLGAP5,
CDK4, PHGDH, FOXM1, POLR1A, MAD2L1, MYL9, CDKN1B, ASPM, KIF11, PXMP2, CDCA3, CCNF, CENPA, TIMELESS, CD320, GINS2, TPX2, ITGAE, OXA1L, MIS18A, KIF15, HEATR1, CDK1, CHAF1B, PROS1,
DSCC1, CHEK2, YKT6, GET1, USP1, PAFAH1B3, SCCPDH, AARS1, BUB1B, ZDHHC6, CDC25B, DCK, CENPE, FDFT1, NCAPG2, GCSH, AKR7A2, EZH2, MCM3, SLC27A5, TFDP1, EXO1, NUP93, CDT1, PBK,
HMGB2, LOC124907782, EPB41L2, CDKN3, HMMR, MCM10, SNRPA, TIMM9, MAP3K4, RACGAP1, B4GAT1, PLK4, TLCD3A, CDC6, TRIP13, IDH1, PAICS, TMEM109, RFC3, RFNG, FZD7, TROAP, HADH, CNDP2, PECR,
CDPF1, DONSON, AXIN1, NPM3, TK1, SMC4, LMNB1, ASPSCR1, DAG1, PCCB, VRK1, FBXO5, PYGL, ECT2, PARPBP, FABP5, TRMT5, AURKA, NUP133, ARHGAP11A, KIF18B, GTSE1, SPC25, POLR2I, CHAF1A,
MKI67, SHMT2, CDC45, FIRRM, BORA, ABL1, MCM4, UBE2S, ERCC6L, NUDT1, UGDH, XPOT, ERO1A, IARS2, ALG6, PARP1, CLIC4, DHFR, SKA1, CDC25A, ASF1B, LDHD, HJURP, DEPDC1, POLK,
KPNA2, MTHFD2, NCAPH, PIMREG, HACD3, MSH6, SEPHS1, SOAT2, TXNDC5, E2F5, ALDOC, IFRD2, DBF4, MTHFD1, DEK, MRPS2, DNMT3B, FOS, SLC35F2, VAT1, FEN1, RBM14-RBM4, TTK, RFC4, FKBP3,
CENPX, POLE, GMDS, UNG, ANP32E, VASH2, PRC1, SCARB1, CRTAP, ANAPC15, BZW2, PAXIP1, RPS4Y1, TBC1D10C, MCM5, ITIH2, PFAS, NEK2, HNRNPA3, LSM2, SLC25A13, PKIG, SIPA1L1, UROS, DDX3Y,
PTTG1, MLANA, ADISSP, CEP55, NUP88, LARP1, MYOC, TEDC2, UXT, TACC3, BUB1, MRPL12, HS2ST1, ASGR1, EMC9, NASP, KIF18A, TATDN2, SERPIND1, PTGES3, HMGN2, MYH10, MYO10, ICMT, MTA1,
PLCB3, ATAD2, SPDEF, GCH1, GLRX5, NCAPD2, OIP5, NSMCE4A, DCXR, NENF, TRAK2, TMED10, DTYMK, PRPSAP1, INPP5F, POLR1G, GLDC, GINS1, BFSP2, OXCT1, TMA16, LIME1, POLR3G, DAZAP1, SERPINC1,
HNRNPA2B1, BLM, DNMT1, ERBB3, CASP7, PSME1, PLS1, DHX29, SLC25A10, CDK2, POLA2, INCENP, LARS1, GPS1, CCNE1, CPNE3, S100B, TDP1, KIF23, SLC45A2, SIVA1, CENPF, IMPA2, GPR143, CDCA8,
MCMBP, EXOSC9, GDI2, XPNPEP1, PAQR4, PEBP1, WDHD1, POLA1, NUCB2, OAT, HMGN1, RPL36AL, LSM7, CERK, H2AZ1, HNRNPAB, METTL9, HNRNPM, NUP37, NFIL3, ERBB2, ANKRD27, NUS1, ASNS, AMBP,
SLC2A2, ABCG5, TUBB, LCN1, POLD1, HSPBP1, UGP2, DHTKD1, EPRS1, GGCT, LRRC20, MDN1, FANCA, PA2G4, SNRPD3, TAF4B, HMGB1, COPZ1, PGR, R3HDM2, AGXT, SNRNP25, MLEC, PLCXD1, URB2,
DUT, RTRAF, KIFC1, MPHOSPH9, NDC1, ITGB5, WDR18, PDIA5, PUS7, RANBP1, FANCG, DBNDD1, LAGE3, ANGPTL8, RPA3, ENPP1, CENPN, BAHCC1, ETNK2, GEMIN2, ARHGAP19, RNASE4, TTF2, U2SURP, TYR,
SRSF2, NRTN, HELLS, HNRNPD, GCAT, DCP2, RHOH, PUS1, EYA3, ZWINT, ELAVL1, PCNA, C1QBP, RAD51, CDC7, PSMA3, CHI3L2, MSH2, MCM6, PGRMC1, MARCKSL1, CER1, SHCBP1, SDF2L1, COPS7A,
CCT6A, CEBPD, YARS1, STIL, ASGR2, GAS2, TRIB3, TUBB2A, TUBB4B, MAT1A, ANAPC1, ACTR3B, ANAPC5, ARL6IP1, DENND2D, TALDO1, ZNF107, MCUB, PHKA1, MAGED1, EXOSC8, TIMCC, XYLB, POLD2, KIAA1549L,
SERPINA10, ZNF106, UCHL5, DIP2C, ATP5MC1, SGCD, SELL, GSTM5, NABP2, WASF3, WRAP53, GMPPA, FBXO41, ST6GALNAC2, NPR2, DTL, NHP2, ZBTB25, SELE, RIOX1, TBCD, PDS5A, LPGAT1, BARX2, CHMP6,
RRM1, MCM7, DCPS, SHMT1, CPNE2, SORL1, XRCC3, FBL, DCT, MCRS1, CBFB, DNTT, SMARCD2, ORC6, TMPO, TMX1, PPM1H, RAI1, NAALADL1, THEM6, SERPINA3, L1TD1, AKR1D1, STIMATE, ISOC2,
SNX5, QSER1, EML4, E2F1, STUB1, PHLPP1, DNAJC9, CENPM, ATP6V0E2, TCOF1, XYLT1, MRPL19, NOLC1, TEAD4, HDAC2, ITGB3BP, SLC68A1, RANGRF, SPAG5, ASMTL, VRK2, PRKDC, POP5, NUDT3, CHRNA5,
LOC102724652, TMEM131L, LRRC59, COBL, ANXA6, UBR7, CTPS2, RAB15, RFWD3, B4GALT6, GOLGA3, ANXA7, DENND10, NCAPD3, FGD1, CPED1, DCTPP1, NLE1, NEIL3, ASRGL1, PLEKHB1, BTBD2, CHMP4B, ENAH, HBD,
CERS1, DNA2, XRCC4, SH2B2, AGMAT, PENK, NUP210, MPZL1, FAAP100, TXLNG, DCLRE1C, RGS7, FXN, LSM5, DDAH1, VDAC1, ABCD3, SLC2A10, ZNF83, SAA4, ENTR1, SCRG1, GGH, TUBB4A, ELOVL2,
RFXAP, LAG3, CDK5R1, PHB2, XRCC6, HSPB2, SRMS, CADPS2, CDCA4, SRSF3, SUV39H2, QDPR, SLC6A1, CEP192, BCL7A, IDE, RBMX, KIF20B, UTP20, RBBP7, APOH, MYEF2, FKBP11, RBM3, APPL1,
NUDT21, GNAS, HDAC6, PUM3, NMRK2, TMEM243, TOR3A, SOX10, CCNO, HSPD1, SMARCB1, MPST, ZC3H13, WEE1, SNRPD2, PNN, SLC16A6, PSAT1, SKIC8, TLX3, S100PBP, SMARCC1, AKT1, TPM1, DDX54,
MIMS2, THG1L, COL9A3, GFUS, MATN3, RNFT2, RAB26, CKS1B, ENOSF1, PCYT2, ATP10A, ATF5, ACYP1, NIPSNAP1, RBM6, RAD54L, SLC17A9, KIF22, ZSCAN18, EIF4A3, PHTF2, TAF5, HNRNPCL1, STOML2, FANCC,
RUVBL1, LSM6, MUC7, SERPINA7, CKS2, TIPIN, GNG4, FN3KRP, DHRS4, MUC16, GARRE1, LTF, PLP1, ZNF273, DMBT1, ANG, INHBE, TBC1D16, SIGMAR1, NFKBIB, RRM2, TMEM123, H2AX, SEH1L, ESD,
LYSET, POMK, ATP7B, UQCRC2, GALK1, ITIH3, CSE1L, KLHL41, ACTA1, THBS2, GTF2A1, IPO7, GYG2, TUBG1, JPT1, EIF4E, PRUNE1, RPP30, PTEN, RPH3A, EMID1, RNF144A, POLR3K, PPFIA4, RAD54B,
CAPN3, PPP2R5D, ZNF146, PCDHGA3, IFT56, CENPI

Gene list: CRCGN010_HEPG2_24H:C24
mitoxantrone 0.63 um perturbation at 24 h in HEPG2 (Carcinogenome)
